Organism: Mus musculus
Source: Enrichr library Ligand Perturbations from GEO
Set type: genes differentially expressed after treatment with a ligand
Resource: http://www.ncbi.nlm.nih.gov/geo/

Up-regulated or higher (244):
Mrps6, Mylip, Birc5, Fgfrl1, Eif1, Plk2, Gpx4, Nars1, Snai2, Cald1, Asns, Cxcl12, Nop10, Sqle, Mapk3, Idi1, Gm8225, Actr3, Msmo1, Rps27l, H2az1, Sec31a, Postn, Fbln5, Arpc3,
Coxfa4, Ppia, Csnk2b, Rps15, Rps18-ps6, Pik3r3, Tk1, Hmgn2-ps1, Ybx1, Mpzl1, Col1a2, Gsto1, Fth1, Asah1, Col2a1, Cdkn1a, Bex3, Pebp1, Dad1, Oaz1-ps, Gm12481, H2ax, Prelid1, Il1rn, Rps6-ps4,
Mki67, Cdk1, Rpl39, Dap, Gsn, Pkd2, Atp5pf, Cstb, Ldlrad3, LOC100504949, Fn1, Akr1a1, Lgals3, Emb, Kdelr2, Spp1, Acta2, Enc1, Tuba1b, Gm10335, Lxn, Rpl23a, Rps28, Pygb, Fkbp8,
Cdk19, Prl2c2, Ptma, Ptx3, Pfn1, Cks2, Gask1b, Adgrg2, Nrep, Fat1, Rtl8a, Fdps, Rpl12, Pclaf, Gas1, Cfl1, Ywhah, Phgdh, H2ac23, Atf5, Atp6v1a, Trim47, Matn4, Tgfb2, Aff3,
Vim, Timp3, Apex1, Papss2, Eeig2, Rpl3, Ccng1, Vdac2, Mmp2, Rps29, Rps16-ps2, Nuak1, Ywhaq, Rplp1, Actg1, Tcf7l1, Itprid2, Ubb-ps, Phlda3, Serpine2, Cst3, Nqo1, Pttg1, Cap1, Sertad2,
Dpysl2, Arhgdia, Arpc4, Pcna, H2bc4, Acat2, Slc5a3, H2bc13, Lox, Atp5mc3, Wfdc18, Col15a1, Laptm4a, Atp5me, Rpl17-ps9, Prdx1, Tspan3, Col4a5, Aspn, Ank, Cdc20, Hcfc1r1, Nme2, Pcdhga10, Eno1b,
Pip4p2, Fstl1, Tpt1, Plin2, Rrm2, Mad2l1, Rraga, Cdk4, Rpl8, Plin4, Cav1, Oaz1, S100a4, Cdk2ap1, Ckap4, Lgr4, Hmgcs1, Slc25a5, Gabarap, Bgn, Lamp1, Uba52, Actb, Rpl17-ps10, Rpl41,
Amd1, Pgam1, Appl2, Tubb5, Mpp1, Psat1, Eef1a1, Cat, Hccs, Dbi, Gas6, Gstp1, Scd2, Mif, Manea, Fgfr2, Kitl, Ldha, Anp32b, Rnase4, Larp4b, Tnmd, Pkm, Snx3, Snx17,
Lgals1, Gm4076, Chchd2, Aco1, Pgk1, Penk, Psmb7, Rpl31-ps17, Morf4l1-ps1, D17H6S56E-5, Lgals3bp, Sox9, Rpl9, Glrx5, Rps2, Ccnb2, Nfkbia, Gapdh, Slc44a2, Tkt, Lgalsl, Fos, Prnp, LOC100503721, Mtmr2,
Slc6a8, Ptms, LOC100048552, Rps14, Acat3, Degs1, Rpl7a, Rpl18a, Hspb6, Ppp1ca, Osgin2, Gm16374, Lipa, Ubc, Sertad4, Ctnnb1, H1f2, Ran, Btg1

Down-regulated or lower (356):
Ebf1, Selenok, Dkk2, Ugt1a10, Ifi205, Ptchd1, Psme1, Fez1, Man2a1, Tmod3, Svil, Nr2f1, Csf1, Medag, S100a10, Errfi1, Serpinb1a, Septin11, Bmp4, Cebpb, Flrt2, Rtl3, Adgrl2, S100a11, Fam43a,
Pgm5, Marcks, Ftl1, Kctd12, Ctsb, Cbr2, Rpl10a, Eif3e, Trio, Vwa5a, Cdc42ep2, Serping1, Prdx4, Bsg, Kctd10, Dync1li2, Gm12508, Nucb1, Gm10709, Emc2, Rpl22l1, Lgals9, Gas5, Fat4, Fhl1,
Gpx8, Etfb, Copz2, Mmp16, Eef1b2, Cox6c, Basp1, Tpst1, Hsbp1, Pdp1, Manf, Myo7a, Epas1, Rgma, Ddr2, Foxc1, Clic4, Eef1g, Gpc4, Kank2, Tbc1d2b, Sulf2, Hacd4, Abracl, Mrc2,
Stk3, Pcdh19, Rbpj, Igfbp5, Impdh2, Gm6402, Ly6c1, Sat1, Ccn5, Rpl34, Svep1, Psma4, Etfa, C1ra, Nid2, Pnp, Sms, Ampd3, Man1c1, S100a6, Zyx, Smurf2, Ndfip1, Pdk4, 1110038B12Rik,
Rspo2, Mmp14, Hint1, Fmo1, Tsen34, Snhg8, Col18a1, Eif3f, Add3, Lhfpl2, Scara3, Npr3, Ephx1, Rps7, Irs1, Tmsb4x, Sec62, Tmem205, BC094435, Dennd5a, Nr4a1, Mtch1, Ppic, Mmp3, Gm10269,
Rheb, Atp5f1a, Rpl14-ps1, Osr1, Adamts5, Smoc2, Ifitm3, Chmp1a, Phex, Cxcl5, Cox4i1, Thbd, Tmsb10, Lrp1, Rps13, Ifi202b, Rps24, Mrgprf, Cited2, Hgf, Hspa5, Bicc1, Tnip1, Lrrn4cl, Rock2,
Egr1, Dab2, Crtap, Paics, Acadm, Znhit6, Lrrc58, Lama4, Rpl36, Anxa3, Frmd6, Ifi47, Rbms1, Gclc, Sec61g, Csrp2, Npdc1, Rpl27a, Scp2, Cyb5a, Nenf, Skic8, Serpinb6a, Mxra8, Snx18,
Laptm4b, GM19558, Nptn, Serinc1, Rpl26, Ddah2, Col3a1, Atp1b1, Ppib, Idh1, Rps27a, Nfe2l2, Ccnd1, Cnn2, Agtr2, Prss23, Psme2, Dpt, Enpep, Ackr3, Calml4, Cyp2f2, Rps3a1, Dcn, Sned1,
Mest, Capn2, Myl6, Foxp1, Rplp2, Pdcd4, C1s1, C3, Adamts1, Plpp3, Mn1, Rabac1, Tmem64, Tnks2, Crlf1, Cebpd, Col5a1, Epdr1, Adamtsl3, Prrx1, Triobp, Ier2, Gm5526, Man1a, Itgb5,
Igfbp4, Fscn1, Gpx1, Ogn, Cdo1, Dnaja1, Psap, Lpar4, Arf1, Ndufa7, Prdx5, Spry2, Ybx3, Rpl36al, Adm, Socs3, Slc38a2, Sfrp2, Mgp, Selenop, Pik3r2, Slc23a2, Npm1, Gja1, Serpinf1,
Plec, Fzd1, LOC100503055, Ptgs1, Jun, 2410006H16Rik, Rpl22, Ndufa6, Maged1, Notch3, Tpm4, Olfml3, Myl12a, Colec12, Prkar1a, Plpp1, Lpar1, Oat, Rap1b, Wnk1, Nid1, Fcgrt, Zcchc24, Plagl1, Angptl4,
Rcn3, Vcl, Dtx4, Pdlim2, Cdh11, Klf4, H19, Tpm1, Vcam1, Rex1bd, Matn2, Rps27rt, Gstm1, Lum, Cct5, Eif4a2, Loxl1, Pdha1, Sult1a1, Rpl37rt, Clec3b, Snhg6, Ly6a, Itm2c, Tgfbr3,
Steap4, Mdh2, Cul7, Pcolce, Adam9, Pttg1ip, Jpt1, Dynlt1a, Akap12, Il6st, Myl9, H2-T23, Emilin2, Hp, Ccn3, Tle5, Gstm2, Rnd3, Rpl36a, Col6a3, Abcg2, Timp2, Cd248, Scara5, Rtn3,
Dusp1, Pltp, Akr1b8, Ctsl, Igfbp3, Zfas1, Gfra1, Gabarapl1, Mt2, Rab9, Arl6ip5, Xbp1, Isca1, Cd99, Efemp1, Tgfbr2, AW549877, Txndc5, P3h4, Pmp22, Rps12, Rchy1, Serpinb6e, Pnp2, Gdpd2,
Dyrk2, Akr1c14, Pdgfra, Apod, Fdx1, Mme

Gene list: morphogenetic protein 4 (BMP-4)_mouse_C3H10T1/2 (10T1/2) stem cells committed to the adipocyte lineage_GDS3025_ligand:8
Study: GDS3025
